Organism: Homo sapiens
Source: Harmonizome dataset NIBR DRUG-seq U2OS MoA Box Gene Expression Profiles
Set type: drug perturbation
Association: gene-drug perturbation associations by differential expression of gene following drug perturbation
Measurement: gene expression by RNA-seq

Increased expression (10):
TIMM8B, PDIA4, PRRX2, MYL6, HDAC2, APRT, SLIRP, PSMC3, AMZ2, SLC35D4

Decreased expression (2):
- CCDC127 (coiled-coil domain containing 127)
- CYFIP1 (cytoplasmic FMR1 interacting protein 1)

Set: AD-11-FZ23_0.01uM
Dose=0.01uM, Alfuzosin, alpha1-Adrenoceptor Antagonists targeting ADRA1B (Novartis, 2092)
Link: https://pubchem.ncbi.nlm.nih.gov/compound/2092
